Organism: Homo sapiens
Source: Harmonizome dataset LINCS L1000 CMAP Signatures of Differentially Expressed Genes for Small Molecules
Set type: small molecule perturbation
Association: gene-small molecule associations by differential expression of gene following small molecule perturbation
Measurement: gene expression by L1000 assay

Increased expression (73):
ITPR3 MLPH FABP4 NPC1 CHMP4A MAFF DOK5 ETFB MDK RB1CC1 TFAP2A AMIGO2 NOP53 ICAM1 CFD EFNA1 HMOX1 DDR1 GPRC5B TM4SF1 HS1BP3 FXR1 RBCK1 USP34 VAT1
MYC NPIPB3 IRS2 GRN GPNMB ADIRF MMP1 AHNAK2 ABCC3 SULT1C2 PLCB1 RETREG2 ST6GAL1 EFEMP1 TCEAL4 SQSTM1 JAG1 MXI1 WDR19 CCNG2 STAB1 GPR137B DUSP3 ANGPTL2 ORAI3
ANXA4 TGFBI BHLHE41 LGALS3 SRPX KLHL24 GNPDA1 DUSP22 EIF4B ABCA1 EPAS1 1060P11.3 GLRX LAMP2 PROS1 GPX3 LAMP1 SPATA20 NUPR1 TPP1 RRAGD CP GAA

Decreased expression (76):
- RAD51 (RAD51 recombinase)
- CDC7 (cell division cycle 7)
- EZH2 (enhancer of zeste 2 polycomb repressive complex 2 subunit)
- MYBL2 (MYB proto-oncogene like 2)
- HSPH1 (heat shock protein family H (Hsp110) member 1)
- RAD51AP1 (RAD51 associated protein 1)
- CDK2 (cyclin dependent kinase 2)
- PLBD1 (phospholipase B domain containing 1)
- MMP9 (matrix metallopeptidase 9)
- GBP1 (guanylate binding protein 1)
- MCM7 (minichromosome maintenance complex component 7)
- CENPU (centromere protein U)
- DONSON (DNA replication fork stabilization factor DONSON)
- GCH1 (GTP cyclohydrolase 1)
- PNP (purine nucleoside phosphorylase)
- H4C3 (H4 clustered histone 3)
- RFC2 (replication factor C subunit 2)
- TK1 (thymidine kinase 1)
- SUV39H1 (SUV39H1 histone lysine methyltransferase)
- PRKACB (protein kinase cAMP-activated catalytic subunit beta)
- FCER1A (Fc epsilon receptor Ia)
- GINS1 (GINS complex subunit 1)
- COL5A1 (collagen type V alpha 1 chain)
- ASF1B (anti-silencing function 1B histone chaperone)
- COPS3 (COP9 signalosome subunit 3)
- DDIT4 (DNA damage inducible transcript 4)
- MAP7 (microtubule associated protein 7)
- MCM6 (minichromosome maintenance complex component 6)
- CDC25A (cell division cycle 25A)
- CLIC3 (CLIC family member 3)
- GRIA2 (glutamate ionotropic receptor AMPA type subunit 2)
- DTL (denticleless E3 ubiquitin protein ligase adapter)
- FANCI (FA complementation group I)
- GINS2 (GINS complex subunit 2)
- TUBG1 (tubulin gamma 1)
- CYP1B1 (cytochrome P450 family 1 subfamily B member 1)
- MCM5 (minichromosome maintenance complex component 5)
- MYBL1 (MYB proto-oncogene like 1)
- SCGB2A2 (secretoglobin family 2A member 2)
- MCM2 (minichromosome maintenance complex component 2)
- SPP1 (secreted phosphoprotein 1)
- POLE2 (DNA polymerase epsilon 2, accessory subunit)
- DLEU1 (deleted in lymphocytic leukemia 1)
- TRDV3 (T cell receptor delta variable 3)
- MCM3 (minichromosome maintenance complex component 3)
- CA2 (carbonic anhydrase 2)
- RRM2 (ribonucleotide reductase regulatory subunit M2)
- UNG (uracil DNA glycosylase)
- MCM4 (minichromosome maintenance complex component 4)
- CCNA2 (cyclin A2)
- PLAC8 (placenta associated 8)
- ZWINT (ZW10 interacting kinetochore protein)
- TRIP13 (thyroid hormone receptor interactor 13)
- TMPO (thymopoietin)
- RRM1 (ribonucleotide reductase catalytic subunit M1)
- H2AX (H2A.X variant histone)
- INA (internexin neuronal intermediate filament protein alpha)
- ICMT (isoprenylcysteine carboxyl methyltransferase)
- PCNA (proliferating cell nuclear antigen)
- CDC6 (cell division cycle 6)
- GZMB (granzyme B)
- MELK (maternal embryonic leucine zipper kinase)
- EED (embryonic ectoderm development)
- IGHM (immunoglobulin heavy constant mu)
- MYCBP (MYC binding protein)
- CTPS1 (CTP synthase 1)
- CDC45 (cell division cycle 45)
- FEN1 (flap structure-specific endonuclease 1)
- HSPA4L (heat shock protein family A (Hsp70) member 4 like)
- MCM10 (minichromosome maintenance 10 replication initiation factor)
- RFC3 (replication factor C subunit 3)
- TSPYL5 (TSPY like 5)
- TMEM176B (transmembrane protein 176B)
- UCHL1 (ubiquitin C-terminal hydrolase L1)
- SRM (spermidine synthase)
- ATAD2 (ATPase family AAA domain containing 2)

Gene list: BRD-A45498368_WYE-125132_MDAMB231_24_h_3.33_um
